Organism: Homo sapiens
Source: Harmonizome dataset Carcinogenome Chemical Perturbation Carcinogenicity Signatures
Set type: small molecule perturbation
Association: gene-small molecule perturbation associations by differential expression of gene following small molecule perturbation
Measurement: gene expression by L1000 assay

Increased expression (60):
- HBA1 (hemoglobin subunit alpha 1)
- ANO10 (anoctamin 10)
- CASP2 (caspase 2)
- GAA (alpha glucosidase)
- SSR3 (signal sequence receptor subunit 3)
- HBB (hemoglobin subunit beta)
- APBB2 (amyloid beta precursor protein binding family B member 2)
- SLC25A13 (solute carrier family 25 member 13)
- MCUR1 (mitochondrial calcium uniporter regulator 1)
- APOE (apolipoprotein E)
- MDM4 (MDM4 regulator of p53)
- HSD17B11 (hydroxysteroid 17-beta dehydrogenase 11)
- BAG4 (BAG cochaperone 4)
- CNRIP1 (cannabinoid receptor interacting protein 1)
- TFCP2L1 (transcription factor CP2 like 1)
- TBC1D9B (TBC1 domain family member 9B)
- MAIP1 (matrix AAA peptidase interacting protein 1)
- PECR (peroxisomal trans-2-enoyl-CoA reductase)
- DNAJC7 (DnaJ heat shock protein family (Hsp40) member C7)
- MAP3K1 (mitogen-activated protein kinase kinase kinase 1)
- NDUFA10 (NADH:ubiquinone oxidoreductase subunit A10)
- ISOC1 (isochorismatase domain containing 1)
- FGG (fibrinogen gamma chain)
- RNF125 (ring finger protein 125)
- CNN2 (calponin 2)
- ARPC1B (actin related protein 2/3 complex subunit 1B)
- FOXN2 (forkhead box N2)
- NRN1 (neuritin 1)
- STAT2 (signal transducer and activator of transcription 2)
- CAPN1 (calpain 1)
- YTHDF1 (YTH N6-methyladenosine RNA binding protein F1)
- SLC6A6 (solute carrier family 6 member 6)
- COQ10B (coenzyme Q10B)
- F2R (coagulation factor II thrombin receptor)
- HNRNPL (heterogeneous nuclear ribonucleoprotein L)
- GRHL2 (grainyhead like transcription factor 2)
- PKIG (cAMP-dependent protein kinase inhibitor gamma)
- YTHDF3 (YTH N6-methyladenosine RNA binding protein F3)
- UGT2B4 (UDP glucuronosyltransferase family 2 member B4)
- EIF2S3 (eukaryotic translation initiation factor 2 subunit gamma)
- UGT2A1 (UDP glucuronosyltransferase family 2 member A1 complex locus)
- IDI1 (isopentenyl-diphosphate delta isomerase 1)
- RAB20 (RAB20, member RAS oncogene family)
- FGB (fibrinogen beta chain)
- PTMA (prothymosin alpha)
- MOGAT1 (monoacylglycerol O-acyltransferase 1)
- GSR (glutathione-disulfide reductase)
- RBM15 (RNA binding motif protein 15)
- CYP2A6 (cytochrome P450 family 2 subfamily A member 6)
- DPY19L4 (dpy-19 like 4)
- TARS1 (threonyl-tRNA synthetase 1)
- WDR76 (WD repeat domain 76)
- PIK3C2G (phosphatidylinositol-4-phosphate 3-kinase catalytic subunit type 2 gamma)
- TLK1 (tousled like kinase 1)
- SPTSSA (serine palmitoyltransferase small subunit A)
- SBNO1 (strawberry notch homolog 1)
- UGT2B28 (UDP glucuronosyltransferase family 2 member B28)
- SCNN1B (sodium channel epithelial 1 subunit beta)
- LYRM2 (LYR motif containing 2)
- RAB31 (RAB31, member RAS oncogene family)

Decreased expression (97):
- TUBB6 (tubulin beta 6 class V)
- YARS2 (tyrosyl-tRNA synthetase 2)
- DNM1L (dynamin 1L)
- COG2 (component of oligomeric golgi complex 2)
- AKR7A2 (aldo-keto reductase family 7 member A2)
- PRPF4 (pre-mRNA splicing tri-snRNP complex factor PRPF4)
- KRT14 (keratin 14)
- CTNND1 (catenin delta 1)
- IFRD2 (interferon related developmental regulator 2)
- TOR1A (torsin family 1 member A)
- HSPA1A (heat shock protein family A (Hsp70) member 1A)
- CREB1 (cAMP responsive element binding protein 1)
- CAPRIN2 (caprin family member 2)
- TMEM115 (transmembrane protein 115)
- BPHL (biphenyl hydrolase like)
- BASP1 (brain abundant membrane attached signal protein 1)
- TM7SF3 (transmembrane 7 superfamily member 3)
- HDHD3 (haloacid dehalogenase like hydrolase domain containing 3)
- ALAD (aminolevulinate dehydratase)
- IL23A (interleukin 23 subunit alpha)
- SLC31A1 (solute carrier family 31 member 1)
- RAP1B (RAP1B, member of RAS oncogene family)
- KDM3A (lysine demethylase 3A)
- TUSC2 (tumor suppressor 2, mitochondrial calcium regulator)
- TUBG1 (tubulin gamma 1)
- TGM4 (transglutaminase 4)
- RWDD2A (RWD domain containing 2A)
- TMX2 (thioredoxin related transmembrane protein 2)
- THAP11 (THAP domain containing 11)
- BARX2 (BARX homeobox 2)
- CCDC51 (coiled-coil domain containing 51)
- ASB6 (ankyrin repeat and SOCS box containing 6)
- MYL5 (myosin light chain 5)
- ZNF189 (zinc finger protein 189)
- DDX47 (DEAD-box helicase 47)
- TCTN3 (tectonic family member 3)
- NOP2 (NOP2 nucleolar protein)
- DPM2 (dolichyl-phosphate mannosyltransferase subunit 2, regulatory)
- SURF2 (surfeit 2)
- JMJD4 (jumonji domain containing 4)
- DDA1 (DET1 and DDB1 associated 1)
- MBD1 (methyl-CpG binding domain protein 1)
- RECQL (RecQ like helicase)
- AKR7A3 (aldo-keto reductase family 7 member A3)
- TRMT1L (tRNA methyltransferase 1L)
- CSRNP2 (cysteine and serine rich nuclear protein 2)
- KATNBL1 (katanin regulatory subunit B1 like 1)
- CMAS (cytidine monophosphate N-acetylneuraminic acid synthetase)
- HROB (homologous recombination factor with OB-fold)
- SYNJ2BP (synaptojanin 2 binding protein)
- ZNF415 (zinc finger protein 415)
- ARMC6 (armadillo repeat containing 6)
- DDX11 (DEAD/H-box helicase 11)
- TRIB3 (tribbles pseudokinase 3)
- ARHGAP32 (Rho GTPase activating protein 32)
- TSC1 (TSC complex subunit 1)
- HINFP (histone H4 transcription factor)
- USP5 (ubiquitin specific peptidase 5)
- DNAJB14 (DnaJ heat shock protein family (Hsp40) member B14)
- CORT (cortistatin)
- GNL3 (G protein nucleolar 3)
- DLGAP3 (DLG associated protein 3)
- GEMIN6 (gem nuclear organelle associated protein 6)
- SGK1 (serum/glucocorticoid regulated kinase 1)
- THAP3 (THAP domain containing 3)
- BBS4 (Bardet-Biedl syndrome 4)
- FAN1 (FANCD2 and FANCI associated nuclease 1)
- BEX4 (brain expressed X-linked 4)
- CRNKL1 (crooked neck pre-mRNA splicing factor 1)
- RAB27B (RAB27B, member RAS oncogene family)
- STK38L (serine/threonine kinase 38 like)
- MARK3 (microtubule affinity regulating kinase 3)
- PIGN (phosphatidylinositol glycan anchor biosynthesis class N)
- PLEKHA5 (pleckstrin homology domain containing A5)
- PFKM (phosphofructokinase, muscle)
- TGM1 (transglutaminase 1)
- ZNF175 (zinc finger protein 175)
- SNX7 (sorting nexin 7)
- KRI1 (KRI1 homolog)
- RPS6KB2 (ribosomal protein S6 kinase B2)
- MAEA (macrophage erythroblast attacher, E3 ubiquitin ligase)
- ZNF79 (zinc finger protein 79)
- ADIRF (adipogenesis regulatory factor)
- TOR1B (torsin family 1 member B)
- SH3GLB2 (SH3 domain containing GRB2 like, endophilin B2)
- SPIB (Spi-B transcription factor)
- PTCD3 (pentatricopeptide repeat domain 3)
- SIGMAR1 (sigma receptor chaperone 1)
- SEMA3B (semaphorin 3B)
- MANF (mesencephalic astrocyte derived neurotrophic factor)
- CCDC106 (coiled-coil domain containing 106)
- COQ9 (coenzyme Q9)
- GUK1 (guanylate kinase 1)
- CX3CR1 (C-X3-C motif chemokine receptor 1)
- NDUFAF1 (NADH:ubiquinone oxidoreductase complex assembly factor 1)
- RLN2 (relaxin 2)
- TUBB2A (tubulin beta 2A class IIa)

Set: CRCGN015_MCF10A.TP53.M_24H:K22
tris(2-chloroethyl) phosphate 100.3 um perturbation at 24 h in MCF10A.TP53.M (Carcinogenome)
